Gene set: Hippocampus Aged Lpar2 Versus GSE136869 1
Species: Mus musculus
Database: Enrichr library RNAseq Automatic GEO Signatures Mouse
Study: GSE136869
Set type: genes differentially expressed between conditions of a GEO RNA-seq study

Up-regulated or higher (250):
Gm6728, Ppihl, Kctd13, Zfp868, Colgalt1, Adgrb3, Pgam2, Ttc13, Nanos3, Doc2a, Gm21092, AI429214, Cfap119, Ffar1, Cyp4f13, Cemip2, Nprl3, Best3, Wdr91, Gipc1, GM21860, Clspn, Esyt2, Serpina3f, Gm12663,
Gm11992, Me3, Cntnap5b, Ctu2, Dnm3, Trim26, Tdrd6, GM42688, Cercam, Plcd1, Arhgap27, Hcar1, Serpina3e-ps, F2r, Hdhd3, Gm10557, Arl16, Lgals1, Sspn, H2-Ab1, Marveld2, Hectd3, Phka2, Prob1, Lrrcc1,
Rps20, Zfp280c, Slc13a5, Ciart, Gm12345, Tlcd3b, Gm21596, Umodl1, Gm5590, Gm7785, Gm7809, Gm8010, Klhdc8b, Mccc2, Gpr12, Trh, Serpina3c, Thbs2, Ctsa, Pcdhgb8, Slc8a3, Rbm3, Osbpl10, Dbp, Btbd16,
Lrrc27, Gm12161, Rad51ap2, Wiz, Gm8199, Pbx4, Serpina3m, Lpl, Gm4742, Prag1, Gm13301, Sil1, Fahd2a, E2f7, Gm5898, Zfp467, Ighmbp2, Cd209c, Cln6, Phf7, Nudcd3, Ppcs, Cyp4x1, Repin1, Garem2,
Zfp69, Smo, Gpatch11, Ccl21d, Gm6352, Gm6222, Gm10286, Pla2g4e, Sycp1, Crybg2, Tor3a, Wsb2-ps, Smim19, Mapk3, Casp9, 6820431F20Rik, Deup1, Brd2, Nrg1, Gm13302, Slc16a11, Lzts1, Ucp2, Gm21748, Vps33a,
Spata31f1b, Alpk3, Minar2, Clec3b, Gm5859, Tarbp1, Gm20768, Fgf10, Gm8730, Gm2163, Lum, Gins4, Cirbp, Cog2, Uvssa, Ldlrad3, Ghr, Abcb1b, Myo1b, Zdhhc4, Gm29666, Ifi30, Cuedc1, Tusc1, H2-M5,
Timm44, Hspb6, Gm17081, Cacng5, Pole3, Nanos2, Sdhaf1, Col9a3, Gbp11, Sparcl1, Gm9625, BC005561, Gm5315, Gm14165, Lpar2, Gm15784, Ranbp17, Qsox1, Amdhd2, Ido2, Cryl1, Serpina3n, Spata24, Nphp3, Gm10039,
Mamdc2, Or2y7, Eml3, Rps7-ps3, Cpsf4, H2-DMa, Tlr6, Lamb3, Col22a1, Gm10600, Alad, Gm18180, Lars1, Lacc1, Oacyl, Man2b2, Serpina3h, Gm5288, Il7r, Sugp2, Ssbp4, Zfp687, Itga8, Gsr, Gm6483,
Gm4989, Ugt3a1, Ppt1, Mau2, Fcho1, Get3, Sidt1, Trappc2l, Aldob, Abca4, Mapk12, Ech1, 9430025C20Rik, Filip1, Abcb4, Upp1, Mthfd1l, Cbr1b, Prr15, H2-Q10, Timm10b, Col2a1, Amn, Ppwd1, Adamts18,
Fmo2, Ofd1, Il12rb1, Gm13123, Cox18, Gm8826, Tent2-ps1, Eya1, Bspry, Rplp0-ps1, Twist1, Cpxm1, Gm8494, Plvap, Sema3b, Serpina3k, Fat4, Izumo4, Adgrd1, Odf2, Gm4875, Sfxn1, Tbc1d10c, Fstl3, Vangl2

Down-regulated or lower (250):
1700030K09Rik, 2410004B18Rik, 5930422O12Rik, Abcb10, AC149090.1, Acaa1a, Actr6, Adam1a, Adgrf4, Ago2, Agt, AI314180, Antxr2, Arl2bp, Arpp19, Arrdc2, Asah1, Ascc2, Atp5mc1, AU022252, B230217C12Rik, B3gnt3, BC026585, Bmal1, Borcs8,
Bpnt1, Bub1b, Cacybp, Calr, Camta1, Castor2, Ccdc124, Ccdc127, Ccdc171, Ccdc186, Ccnb2-ps, Cd300lg, Cdadc1, Cdkn1a, Cebpzos, Cenpc1, Cep85, Cers1, Chchd2, Chd9, Chmp1a, Cnbd2, Cnot7, Coil, Cop1,
Coq2, Crcp, Crem, Crlf1, D2hgdh, Dand5, Dars2, Dcp2, Diablo, Dnaja1, Dnaja4, Dnajb4, Dok3, Dpp9, Dpysl2, Dusp5, Elmod2, Elovl1, Fam163a, Fam43b, Fgf9, Fgfr1, Fosb, Fosl2, FUT10,
Rufy3, Gdpd1, Gm10654, Gm15542, Gm42878, Gm5345, Gpr17, Gpr176, Gpr3, Gpt2, Gramd4, Haus8, Hnrnpc, Homer1, Hook2, Hook3, Hopx, Hpgd, Hspa5, Hspa8, Hspb8, Hsph1, Hyi, Id2, Idua,
Ifi203-ps, Il27ra, Ina, Irf2bp2, Irx1, Isca1, Kank1, Kcnip2, Kctd21, Kdm2b, Klf10, Klhl2, Klhl26, Klhl9, Kpna2, L3mbtl3, Leprotl1, Letm2, Lonrf2, Lrrc1, Luzp1, Map1s, Marf1, Mcc, Med8,
Mettl16, Mfhas1, Micu3, Mllt6, Mmp17, Mon1a, Mri1, Mrps27, Mul1, Mylk3, Myo9b, Ncan, Ndufaf2, Nectin1, Nmbr, Arc, Npas4, Nptx2, Nr4a2, Nrp1, Nup133, Ocel1, Otud6b, Palm3, Pals2,
Pcdhb5, Pdia6, Pex13, Pgls, Phkg1, Pisd, Pisd-ps1, Pisd-ps2, Polb, Ppp1ccb, Ppp4r4, Prc1, Prss23, Pxdn, Pxn, R3hcc1l, Rab3b, Rab3gap1, Ranbp9, Rap1gap, Rasd2, Rbl2, Rbm28, Rc3h1, Recql4,
Rfxank, Rgs4, Rmdn3, Rmnd1, Rnf150, Rnf182, Rngtt, RP24-560O24.2, Rplp0, Rps7, Rtn4rl1, Sat1, Scn2b, Sdk2, Serinc2, Sez6l, Sh3bp5l, Shank2, Sirt4, Slc25a27, Slc35e1, Slc41a2, Slc5a3, Slc5a5, Slc7a5,
Smarcc1, Snap29, Snx1, Soat1, Specc1, Spring1, Spry4, Srprb, Srxn1, Stip1, Stk40, Strn, Tbc1d19, Tent2, Thap6, Tmed5, Tmem150c, Tmem181a, Tmem181b-ps, Tmem263, Tmem33, Tmem59l, Tmem68, Tnks, Tnpo2,
Tnr, Tsnax, Ttbk1, Tti2, Tubb6, Uba6, Ubash3b, Ube2b, Ube2v2, Ubl3, Ubxn2b, Upf1, Uso1, Usp31, Usp33, Vegfa, Zcwpw2, Zfp1008, Zfp493, Zfp512, Zfp791, Zfp869, Zfp874a, Zfp930, Zhx3
